Organism: Homo sapiens
Source: Harmonizome dataset Tahoe Therapeutics Tahoe 100M Perturbation Atlas
Set type: drug perturbation
Association: gene-drug perturbation associations by differential expression of gene following drug perturbation
Measurement: gene expression by RNA-seq

Increased expression (100):
- PM20D1 (peptidase M20 domain containing 1)
- DST (dystonin)
- CD55 (CD55 molecule (Cromer blood group))
- KYNU (kynureninase)
- ZC3HAV1 (zinc finger CCCH-type containing, antiviral 1)
- HERC4 (HECT and RLD domain containing E3 ubiquitin protein ligase 4)
- VCL (vinculin)
- PDE10A (phosphodiesterase 10A)
- SMOC1 (SPARC related modular calcium binding 1)
- PDLIM5 (PDZ and LIM domain 5)
- GBE1 (1,4-alpha-glucan branching enzyme 1)
- CTIF (cap binding complex dependent translation initiation factor)
- DOCK4 (dedicator of cytokinesis 4)
- HSPA5 (heat shock protein family A (Hsp70) member 5)
- COL8A1 (collagen type VIII alpha 1 chain)
- MYOF (myoferlin)
- ATP1B3 (ATPase Na+/K+ transporting subunit beta 3)
- ZSWIM6 (zinc finger SWIM-type containing 6)
- INTS6 (integrator complex subunit 6)
- EPHA4 (EPH receptor A4)
- SRGAP1 (SLIT-ROBO Rho GTPase activating protein 1)
- SMAD2 (SMAD family member 2)
- CRIM1 (cysteine rich transmembrane BMP regulator 1)
- FNDC3A (fibronectin type III domain containing 3A)
- ATP2B1 (ATPase plasma membrane Ca2+ transporting 1)
- MCL1 (MCL1 apoptosis regulator, BCL2 family member)
- ARIH1 (ariadne RBR E3 ubiquitin protein ligase 1)
- NR4A1 (nuclear receptor subfamily 4 group A member 1)
- ABL2 (ABL proto-oncogene 2, non-receptor tyrosine kinase)
- ASPH (aspartate beta-hydroxylase)
- ELL2 (elongation factor for RNA polymerase II 2)
- AGTPBP1 (ATP/GTP binding carboxypeptidase 1)
- TGFBR1 (transforming growth factor beta receptor 1)
- PDE3A (phosphodiesterase 3A)
- PLEKHA5 (pleckstrin homology domain containing A5)
- PDE4D (phosphodiesterase 4D)
- PRELID2 (PRELI domain containing 2)
- CNOT1 (CCR4-NOT transcription complex subunit 1)
- NR4A2 (nuclear receptor subfamily 4 group A member 2)
- SAMD4A (sterile alpha motif domain containing 4A)
- CREB3L2 (cAMP responsive element binding protein 3 like 2)
- SLC2A13 (solute carrier family 2 member 13)
- SOD2 (superoxide dismutase 2)
- CHD1 (chromodomain helicase DNA binding protein 1)
- HUWE1 (HECT, UBA and WWE domain containing E3 ubiquitin protein ligase 1)
- BASP1 (brain abundant membrane attached signal protein 1)
- NR4A3 (nuclear receptor subfamily 4 group A member 3)
- EXT1 (exostosin glycosyltransferase 1)
- DYNC1H1 (dynein cytoplasmic 1 heavy chain 1)
- DNER (delta/notch like EGF repeat containing)
- HNRNPA1 (heterogeneous nuclear ribonucleoprotein A1)
- AKAP13 (A-kinase anchoring protein 13)
- FAM107B (family with sequence similarity 107 member B)
- P3H2 (prolyl 3-hydroxylase 2)
- ANXA1 (annexin A1)
- SPAG9 (sperm associated antigen 9)
- RBM39 (RNA binding motif protein 39)
- BMP6 (bone morphogenetic protein 6)
- GRAMD1B (GRAM domain containing 1B)
- GPRC5A (G protein-coupled receptor class C group 5 member A)
- MAP4K4 (mitogen-activated protein kinase kinase kinase kinase 4)
- GAPDH (glyceraldehyde-3-phosphate dehydrogenase)
- ATXN1 (ataxin 1)
- CTBP2 (C-terminal binding protein 2)
- PITPNC1 (phosphatidylinositol transfer protein cytoplasmic 1)
- SLC38A2 (solute carrier family 38 member 2)
- GLS2 (glutaminase 2)
- HDAC4 (histone deacetylase 4)
- YBX3 (Y-box binding protein 3)
- PRKN (parkin RBR E3 ubiquitin protein ligase)
- MCTP1 (multiple C2 and transmembrane domain containing 1)
- RPL4 (ribosomal protein L4)
- IGFBP3 (insulin like growth factor binding protein 3)
- NT5C2 (5'-nucleotidase, cytosolic II)
- ERO1A (endoplasmic reticulum oxidoreductase 1 alpha)
- TRA2A (transformer 2 alpha homolog)
- ZC3H11A (zinc finger CCCH-type containing 11A)
- PSD3 (pleckstrin and Sec7 domain containing 3)
- CXCL8 (C-X-C motif chemokine ligand 8)
- FLRT2 (fibronectin leucine rich transmembrane protein 2)
- TRIO (trio Rho guanine nucleotide exchange factor)
- ZNF638 (zinc finger protein 638)
- ARHGEF7 (Rho guanine nucleotide exchange factor 7)
- HIVEP2 (HIVEP zinc finger 2)
- HSP90B1 (heat shock protein 90 beta family member 1)
- HYCC1 (hyccin PI4KA lipid kinase complex subunit 1)
- IL6 (interleukin 6)
- RCOR1 (REST corepressor 1)
- MORF4L2 (mortality factor 4 like 2)
- KMT2C (lysine methyltransferase 2C)
- PPP6R3 (protein phosphatase 6 regulatory subunit 3)
- RLIM (ring finger protein, LIM domain interacting)
- SDK1 (sidekick cell adhesion molecule 1)
- DOCK5 (dedicator of cytokinesis 5)
- MKLN1 (muskelin 1)
- CREB5 (cAMP responsive element binding protein 5)
- LAMA1 (laminin subunit alpha 1)
- TEAD1 (TEA domain transcription factor 1)
- ECT2 (epithelial cell transforming 2)
- SETX (senataxin)

Decreased expression (100):
FN1, NAMPT, NALF1, VIM, CYP1B1, PTPN12, RPS6, GDA, PLCB1, SEMA3A, RPL26, TGFBI, RPS12, CTSL, ADAMTS6, SMYD3, RPLP1, RPS3, HSP90AA1, TXNRD1, PTGR1, RPS2, OSMR, PCBP3, FTL,
DPP10, RPL31, LRRFIP1, CDH13, PTMA, PYGL, RPL36A, RPL37A, RPL12, RPS8, NCKAP5, RPS27, SLC7A2, TPT1, ITGA2, SEMA3D, COL5A2, ENO1, RPL9, ZMYND8, RPL37, NPM1, SLC25A37, MAP3K20, NRCAM,
WSB1, SLC16A6, RASSF8, RPS27A, RPS19, SOX4, SLC44A1, BMERB1, EFNA5, RANBP17, RACK1, TENM3, RPS29, MFF, AKR1C1, MAP1B, S100A6, STC1, RPLP0, RPL11, TFPI2, GPAT3, RTN4, AOPEP, CEP170,
RPL19, ATRX, RPLP2, HNRNPU, SCCPDH, CDC42BPA, CRLF2, DHRSX, RPS14, CAPN2, ITGBL1, RAI1, AGFG1, TNFRSF19, TBXT, SERPINB2, RAI14, LAMB1, EIF3A, TNPO1, PCDH9, NPEPPS, KLHL5, NPAS2, CTNND2

Gene list: Salicylic acid_NCI-H460
Salicylic acid perturbation in NCI-H460 cell line (Tahoe Therapeutics)
